Set: CPC018 SKB 24H-BRD-K88329126-10.0
Species: Homo sapiens
Database: Enrichr library LINCS L1000 Chem Pert
Set type: genes differentially expressed after treatment with a drug or compound
Resource: https://clue.io/

Up-regulated or higher (77):
- ACOX1 (acyl-CoA oxidase 1)
- ADAMTS8 (ADAM metallopeptidase with thrombospondin type 1 motif 8)
- ADRA1A (adrenoceptor alpha 1A)
- ALDH1L1 (aldehyde dehydrogenase 1 family member L1)
- ALG8 (ALG8 alpha-1,3-glucosyltransferase)
- ANAPC5 (anaphase promoting complex subunit 5)
- APOE (apolipoprotein E)
- APOOL (apolipoprotein O like)
- ARHGAP28 (Rho GTPase activating protein 28)
- ARHGEF3 (Rho guanine nucleotide exchange factor 3)
- ARIH1 (ariadne RBR E3 ubiquitin protein ligase 1)
- ASB6 (ankyrin repeat and SOCS box containing 6)
- ATP2C1 (ATPase secretory pathway Ca2+ transporting 1)
- ATXN2L (ataxin 2 like)
- AVIL (advillin)
- BCLAF1 (BCL2 associated transcription factor 1)
- BRD3OS (BRD3 opposite strand)
- CCND1 (cyclin D1)
- CEP131 (centrosomal protein 131)
- CMAS (cytidine monophosphate N-acetylneuraminic acid synthetase)
- CRTAP (cartilage associated protein)
- CTRB2 (chymotrypsinogen B2)
- CXCL10 (C-X-C motif chemokine ligand 10)
- CXCL11 (C-X-C motif chemokine ligand 11)
- CYP1A2 (cytochrome P450 family 1 subfamily A member 2)
- DDX28 (DEAD-box helicase 28)
- DMWD (DM1 locus, WD repeat containing)
- DNASE1L2 (deoxyribonuclease 1 like 2)
- DYRK2 (dual specificity tyrosine phosphorylation regulated kinase 2)
- EDA2R (ectodysplasin A2 receptor)
- EPN2 (epsin 2)
- FAM131B (family with sequence similarity 131 member B)
- FGFR2 (fibroblast growth factor receptor 2)
- FRS3 (fibroblast growth factor receptor substrate 3)
- FSCN1 (fascin actin-bundling protein 1)
- GDI2 (GDP dissociation inhibitor 2)
- GGT1 (gamma-glutamyltransferase 1)
- GID8 (GID complex subunit 8 homolog)
- HTR5A (5-hydroxytryptamine receptor 5A)
- ITGA2B (integrin subunit alpha 2b)
- JPT2 (Jupiter microtubule associated homolog 2)
- KLHL26 (kelch like family member 26)
- NPEPL1 (aminopeptidase like 1)
- NQO2 (N-ribosyldihydronicotinamide:quinone dehydrogenase 2)
- NSUN6 (NOP2/Sun RNA methyltransferase 6)
- PKLR (pyruvate kinase L/R)
- PLSCR2 (phospholipid scramblase 2)
- PLXDC1 (plexin domain containing 1)
- PLXNA1 (plexin A1)
- PPCDC (phosphopantothenoylcysteine decarboxylase)
- PPP1R14B (protein phosphatase 1 regulatory inhibitor subunit 14B)
- PRPSAP2 (phosphoribosyl pyrophosphate synthetase associated protein 2)
- PRX (periaxin)
- PSAP (prosaposin)
- PTPRF (protein tyrosine phosphatase receptor type F)
- QPCTL (glutaminyl-peptide cyclotransferase like)
- RASGRP2 (RAS guanyl releasing protein 2)
- REEP4 (receptor accessory protein 4)
- RERE (arginine-glutamic acid dipeptide repeats)
- RFPL2 (ret finger protein like 2)
- RFX1 (regulatory factor X1)
- RGS5 (regulator of G protein signaling 5)
- RNASEH2A (ribonuclease H2 subunit A)
- RPA1 (replication protein A1)
- RPL18 (ribosomal protein L18)
- RREB1 (ras responsive element binding protein 1)
- SERPINB13 (serpin family B member 13)
- SLC29A1 (solute carrier family 29 member 1 (Augustine blood group))
- SLC30A10 (solute carrier family 30 member 10)
- SLC38A7 (solute carrier family 38 member 7)
- SLC3A2 (solute carrier family 3 member 2)
- SPPL2B (signal peptide peptidase like 2B)
- SQLE (squalene epoxidase)
- SSTR3 (somatostatin receptor 3)
- TMEM50A (transmembrane protein 50A)
- TNFSF13 (TNF superfamily member 13)
- VEGFA (vascular endothelial growth factor A)

Down-regulated or lower (81):
PCCB ATF4 NFATC4 ALAS1 ISL1 DEPDC5 ST3GAL6 CAPRIN1 CCDC25 ZNF787 BRWD1 HEMK1 FAS ZNF783 GRIN1 DFFB RARB PSME2 ATXN7L1 CPNE6 ADO ATG4A CD7 TP53BP2 ARFIP2
ATG3 CRYZ ZNF79 BABAM2 NUCB2 ZNHIT2 NPBWR2 DENR IKBKE CDH6 NPAS1 CADM4 HAUS7 ZMYM2 AP3S2 CASKIN2 IFT122 BCLAF1 NPHS2 ISG20 DUSP3 CHIC2 ACO2 E2F4 DNTTIP2
TESK1 ADGRB3 ITGAE H2AC11 C6orf62 APLNR ABCA5 BMP1 ZNHIT3 NCKAP1 COX7C JMJD7 ENOPH1 CIB2 IL6ST CDC45 ABCA6 IKBKB ASAP3 ASB4 APRT DCAF6 ZNHIT6 GTF2E2 FIS1
AURKA EEF1D RETREG2 ANGEL2 AGRN DNAJC22
